CPC006 HT29 6H-vorinostat-11.1
Homo sapiens, Enrichr library LINCS L1000 Chem Pert

Set type: genes differentially expressed after treatment with a drug or compound
Resource: https://clue.io/

Up-regulated or higher (169):
CA12, ARL4C, ABCC8, CHRDL1, ARHGDIA, BAX, RADX, BAP1, IKBKE, RMC1, AKR1C2, EDA, DST, STK10, ACOX1, NOTCH1, FAH, ATP6V0A1, PIN1P1, EPS8L1, PPIG, ALOX5AP, P2RY2, FOSL2, NRTN,
POGLUT2, HLA-F-AS1, CFH, AKAP10, C1QL1, CCKBR, CCDC59, JMJD7, DTX2, KCTD14, NRSN2, ZNF586, CDKN2A, ALAD, PPT1, GADD45A, ITGA10, PROS1, IDH3B, ACOX3, CEP72, ANGPTL2, ABR, RIPOR1, FBXL14,
PATJ, APAF1, ATF5, CCNA1, COL18A1, ARTN, NR2F6, AURKB, FAM182B, FOXN3, TEF, NEU2, CEP68, GAPVD1, TGOLN2, ASCC3, SLCO5A1, HEG1, GP2, CBLL1, PRCP, CASQ2, COPS7B, TRIM2, ATP6V0A2,
ITFG1, GABBR1, MLLT11, CXCL5, KIT, CD8B, ALG8, NRXN2, ARHGAP28, MZF1, ISOC1, C1QB, GALR2, DNAH3, TEDC2, CLU, PLS1, TAF9B, DDX42, GNAQ, BCL7C, CYP1A2, GHR, ADH5, ANGPTL4,
CREG1, ARHGAP11A, ENSA, CDC20, TJP1, LAMA3, FOXO4, MIA2, CAT, NPHP4, ITGB3, NPY, TLL2, CTBP2, COCH, FBXO24, CAPN9, BEST2, IMP4, CPNE6, CRISP1, ATXN2L, DHRS12, CCNA2, GTF2H3,
PAGR1, PTPN12, ANKRA2, STUM, ALMS1, APOE, C11orf71, AKAP1, BABAM2, FSHB, ST3GAL6, PLPBP, CACNA1D, KIR3DL1, SRCAP, ALDH7A1, CCDC144A, HAB1, GBE1, CCND2, MELK, ACTN1, CRH, APBB2, CAPZB,
FZD9, ALAS1, CALCRL, COPS8, CPA2, VWA7, CDKL3, TAF7L, PNLIPRP2, DAPK1, BIRC2, DRD1, ETV2, HSPH1, DECR2, GNAI3, CALM1, DNASE1L3, HERC6

Down-regulated or lower (142):
AASDHPPT, ACTR2, ADAM11, ADCY1, ADD3, ADM, AK4, AKR1C1, AKTIP, ALX3, ARHGAP25, ARID4B, ARID5B, ARL3, ASGR1, ATP6V0C, ATP6V1E1, AURKA, BAHCC1, BHLHE41, BIN1, BLZF1, BMP4, BRD3, CASP3,
CBS, CBX3, CCHCR1, CCNH, CCNT2, CD209, CD44, CD6, CDC42EP2, CDK5RAP3, CDKN1C, CDV3, CEP57, CHD3, CHN2, CISD1, CLASP1, CLDN7, CLEC4M, CLIC3, CMKLR1, COA1, COL5A1, CRIM1, CROCC,
CROCCP2, CRYZ, CSPG5, CUL9, DAXX, DCAF8, DCLK2, DEGS1, DKK3, DMAC2L, DMXL2, DPP6, DSCC1, DSP, EIF2B1, ELK4, ENO3, EPHA4, EXOSC4, FAM13A, FAM149B1, FAM153A, FAM171A1, FBN1, FBXO28,
FDFT1, FERMT2, FEV, FGA, FGFR2, FHL2, FKBP1A, FKBP8, FXYD7, GABRA4, GABRR2, GAL, GDI2, GFPT1, GHITM, GOLPH3, GORASP2, GOSR2, GPR137, GTF2H5, HFE, HILPDA, HINT1, HLA-DRA, HMG20B,
HROB, HS6ST1, HSD17B11, IFNA2, KCND3, KHDC4, LPGAT1, LRRC15, METRN, METTL4, MNAT1, MST1R, MYO1F, NIPSNAP1, NOS3, NPRL2, NRAS, NUS1P3, NUSAP1, OR1A1, PCM1, PRR15L, PSMD10, RAC2, RBM48,
RBM6, RECK, RFX5, RPAP1, RPN1, RUVBL1, SESN1, SH3BP5, SPTAN1, STAT5B, TCERG1, TIAM1, TMCO1, TRMT5, TUBB6, USP14, ZNF232
